Silenced gene: C1orf159
Species: Homo sapiens
Database: CM4AI KOLF21J CRISPRi Gene Perturbation Atlas, Harmonizome

Up-regulated genes (211):
UGT1A10 DSG1 SOWAHA POLR1E PDE6C PI4K2B MEOX1 POTEF C1orf141 STC2 THAP2 TRIM55 IZUMO3 CNPPD1 GNRH2 NPIPB8 GPR61 ACVRL1 STOML3 ERVW-1 ERLN ABCA8 ARSF SASH3 TTC24
HRH4 HKDC1 PTPRH PJA2 INHBE ZNF534 SOX14 ASCL2 ICAM2 VAX2 DMRTC2 MBIP SLC35G2 ERO1B CCR6 LOC124904542 FAM177B LSM12 IGF1R PI16 RNASE11 FARS2 KRTAP12-1 ISL2 PROK2
MUC17 GSTA1 SCRT1 DMTN HPR RGR PRSS33 HOPX PLA2G4E FAM81B HEPACAM2 CHAT LY96 GCSAM PRSS38 SRD5A1 FIMP1 PCDHA6 ACOT1 ENDOU HORMAD1 EEF1AKMT4 SBK3 KCNA1 TACR2
IFITM10 RAD23B ROPN1L SPTA1 WNT2 SKOR2 PDILT DAO FYB1 PTTG1 SDHA ZNF653 TFDP1 EBF4 MGAM2 PNLIPRP1 IGDCC4 NDST4 DMWD TNFSF10 ZFP69B ANKRD62 IL1A HS3ST6 IL36B
CARD9 UROC1 MAGEB16 TPTE ZNF503 HTR3C CBY2 TMIGD3 GBP2 FOLR1 NUFIP2 MFAP5 ETV6 SLC2A2 TF QRFP GOLGA8T GOLGA8M VSIR H1-6 ZSWIM2 CENPF PODNL1 CMPK2 LMX1B
SCG2 ZNF256 TM2D2 THPO MINK1 SAG NEUROD4 SSH1 PPP1R14D CD24 ITIH3 GRXCR1 AQP7B CCDC32 GPATCH2L MFRP KIF2B SP7 EMP3 ZMYND10 APOL1 GPR179 PON1 ANGPTL8 FGL2
SCNN1B PTGS2 HMX1 TBC1D26 MTNR1B LRIT3 BCL9L PCDHGB2 OR51B5 S100B ZNF679 RAB40B SERPINB2 DNAJB7 FAM114A1 IL21R SGCG ERLIN2 C9 MXRA7 SLC39A5 MC5R TAS2R13 PAG1 PTPN5
IL1B SH3TC2 MARCHF10 TMEM191B SLC52A3 FOXA1 DBH TESPA1 MUCL3 BCL2L15 MRPL15 VWA3B STAB1 ZNF804A CDC20B NINJ2 NKX2-6 PPP1R3G CHI3L2 CSTA OPRM1 CTSW SLC36A2 DNAI7 HLA-DQA1
KLF1 CYP2D6 NFKBIZ MCAM CXCR5 KCTD6 VMO1 PDCD1 TM4SF5 OR13G1 DEPDC4
